Set: Characterization Mosaic Rett Single-Nucleus GSE113673 1
Species: Homo sapiens
Database: Enrichr library RNAseq Automatic GEO Signatures Human
Study: GSE113673
Set type: genes differentially expressed between conditions of a GEO RNA-seq study

Up-regulated or higher (250):
ABC7-42404400C24.1, ABCG4, ABLIM3, AC000374.1, AC007279.2, AC008810.1, AC011330.5, AC068279.3, AC073410.1, ACSM6, ACTG1P18, ADAMTS12, ADCY1, ADCY4, ADD2, ADRA1D, AJAP1, AL135745.1, AL365181.1, AMER1, AMIGO1, AMY2A, AR, ARPC4-TTLL3, BACE1,
BEST3, BRCC3P1, BRD3, BTN2A1, C11orf42, C1orf74, C6orf163, CARMIL3, CBLN1, CD24, CDRT4, CDS2, CEACAMP10, CELSR3, CFAP263, CHD3, CHIT1, CHRNA4, CHRNA7, CLCN4, CLEC18B, CLK3P2, COL12A1, CORT, CPLX3,
CSNK2A1, CSPG4P11, CTD-2583A14.9, CYP2C8, CYP2E1, CYP4F30P, DCAF12, DCAF7, DCX, DLG3, DNAH8, DPYSL3, DRP2, DTX4, EFL1P1, EGF, EME2, EXTL3, F5, F8A1, FER1L6, FHIP1B, FLG, FRAS1, GALNT17,
GBA1LP, GLRA2, GLT8D2, GNB3, GNL3LP1, GPR179, GPR61, GRIA1, GRIK3, GRIN2B, GRIP2, GRM5, GYPB, GYPE, HAPLN1, HCN3, HHLA1, HNRNPA1P62, HNRNPCP3, HSPA8P1, IGLON5, IGSF22, IL1RAPL2, IL36R, INCENP,
INPP4A, ISYNA1, KCND1, KCNG1, KCNG2, KCNJ12, KCNK3, KIF9, KIT, LGI2, LINC02693, LRIT3, LRRC4C, LRRC55, LYPD8, LYZ, MAP3K9, MARCHF11, MECP2, MFSD2B, MPP3, MSL3B, MTMR11, MTUS2, NAA11,
NDUFA5P4, NDUFAF4P4, NETO2, NEU3, NMD3P1, NMNAT2, NOL4L, NPIPA5, NPY1R, NRXN2, NRXN3, NTRK3, NTSR1, OCA2, OGG1, OLA1P1, OR13E1P, OR14I1, OR2L1P, OR2L9P, OR7E38P, OSBP, OTUD3, OVGP1, PARM1,
PATE2, PATE4, PCDHA3, PCDHAC1, PCDHAC2, PHB1P13, PHF24, PLCH2, PLXNA2, PNOC, POC1B-GALNT4, PRPF40B, PRRT4, PSG7, PTGFRN, PTHLH, PVR, QRFPR, RAB11FIP1P1, RAB15, RDH12, REEP1, RP1-97D16.1, RP11-1365D11.1, RP11-185O21.1,
RP11-244H3.4, RP11-274B21.2, RP11-292B8.2, RP11-371A22.1, RP11-384B12.3, RP11-39E3.4, RP11-436M15.1, RP11-520B13.8, RP11-577H5.5, RP3-461F17.3, RP5-966M1.6, RPH3A, RPL21P135, RXFP3, SCN3B, SERBP1P5, SGSM1, SIAH3, SLC12A1, SLC23A2, SLC25A44, SLC29A1, SLC45A2, SLC5A1, SLC67A2,
SLC6A17, SLC7A8, SLC8A3, SMG1P4, SMIM17, SNX18P8, SOCS7, SORCS3, SPHKAP, SPPL3, SPRN, STUM, SUSD1, SVOP, SYCE1, SYNGR1, SYT3, TAS2R3, TBC1D22B, TCF20, TEX55, TM6SF1, TMEM106C, TMEM178B, TMEM74B,
TMPRSS11D, TMPRSS11F, TRABD2A, TRIM16, TRO, TSBP1, TTC9, TTI1, TTPAL, TWNK, UBAP1L, UBE2F-SCLY, UNC79, UNC80, USP17L2, USP17L6P, VIPR1, ZBBX, ZC4H2, ZCCHC12, ZCCHC18, ZNF77, ZNF8-ERVK3-1, ZNF852, ZSCAN32

Down-regulated or lower (250):
A2M AASS AC004967.7 AC007325.2 AC013461.1 ACADS ACSS1 ADD3 ADGRG1 ADGRV1 ADHFE1 ADORA2B ADRB2 AEBP1 AGT AHNAK AIFM3 AL513122.2 ALDH1L1 ANOS1 APBB1IP APCDD1 APOD AQP4 ATP13A4
ATP1A2 BAMBI BBX BCAN BDH2 BIN2 BMP7 BMPR1B C3 CAPN2 CARM1LP CBR1 CDC14A CDC42EP4 CGNL1 CH17-264B6.3 CH25H CLDN10 CLU CMYA5 COL4A5 CRB2 CSF1 CSF1R CSPG4
CSRP1 CST3 CTDSP1 CTSH CYBB CYBRD1 DDX60 DIPK1C DOCK1 DOCK2 DOCK8 DTNA ECI1 EFS ELF1 ENTPD2 ENTREP1 ERMN ESRRG EZR F3 FAM111A FAM167A FBLN2 FERMT2
FGFR2 FGFR3 FKBP10 FKBP5 FLI1 FREM2 FZD8 GALNT4 GATM GCSH GGTA1P GJA1 GJB2 GJB6 GLI3 GLUL GNA14 GPAM GPC6 GPR37L1 GRAMD2B GRIN2C GSTM5 HEPACAM HEPH
HLA-E HMOX1 HSPA2 HSPD1P11 HTRA1 IFIH1 IKZF2 IL17RB IRAG1 ITGA6 ITGA7 ITGB4 ITM2A ITPKB ITPR2 KAT2B KCNJ10 KIAA1755 KIF13B LAMA1 LFNG LMOD1 LRIG1 LRP10 LRP4
LTBP1 MAML2 MAPKAPK3 MBP MCM5 MEGF10 MINDY1 MIS18BP1 MLC1 MT1M MT3 MTMR10 MYO10 NAGLU NDRG2 NFATC4 NFIA NHERF1 NHSL1 NID1 NKX2-2 NOTCH1 NOTCH2 NTSR2 OPLAH
PADI2 PAMR1 PAPLN PAQR8 PARP14 PAX6 PBXIP1 PCDH15 PDGFRB PDK4 PDLIM5 PHGDH PHLPP1 PIEZO1 PLCB3 PLCD1 PLEKHB1 PLEKHO2 PLN PLP1 PLPP3 PLSCR4 PLTP PLXNB1 PLXNB3
PMP2 PON2 PPP1R3C PPP1R3D PPP1R3G PRDM16 PREX1 PRODH PSAT1 PTGDS PTPRZ1 PTTG1IP PYGM QKI RAB31 RAB34 RANBP3L REST RFTN2 RGCC RHOBTB3 RPS28 SALL3 SAMD9L SAMSN1
SASH1 SCARA3 SCD SDC4 SEMA3B SEMA6A SH3BP4 SH3D19 SHE SLC15A2 SLC1A2 SLC1A3 SLC25A18 SLC35D2 SLC38A3 SLC44A3 SLC7A10 SLC7A11 SLCO1C1 SORBS3 SOX21 SOX9 SREBF1 SSPN ST6GALNAC3
SUN2 SYCP2 TGFBR1 TIPARP TJP2 TLR4 TMEM123 TMT1A TNS3 TP53BP2 TPP1 TRIL TRIM47 TSC22D4 TTYH2 TXNIP UBA7 VCAN VIM VSIR YAP1 ZCCHC24 ZFP36L1 ZFP36L2 ZIC2
